CHP1
Homo sapiens, Harmonizome dataset LINCS L1000 CMAP CRISPR Knockout Consensus Signatures

calcineurin-like EF-hand protein 1. This gene encodes a phosphoprotein that binds to the Na+/H+ exchanger NHE1. This protein serves as an essential cofactor which supports the physiological activity of NHE family members and may play a role in the mitogenic regulation of NHE1. The protein shares similarity with calcineurin B and calmodulin and it is also known to be an endogenous inhibitor of calcineurin activity. [provided by RefSeq, Jul 2008] (NCBI Entrez Gene Database, 11261)

Link: https://ncbi.nlm.nih.gov/gene/11261
Set type: gene perturbation
Association: gene-gene associations by differential expression of gene A following perturbation of gene B
Measurement: gene expression by L1000 assay

Increased expression (250):
DLK1, XIC, WASHC4, MAP7, AREG, KRT18, TFF1, ASCL1, EPCAM, FABP1, KRT20, ALCAM, SPARC, DPYSL3, ESRP1, ERAP2, XPO7, FBXO11, LGALS13, PEG3, TSPAN8, ADAT1, LMO2, ATP10B, BAX,
ADGRE1, SOX10, F3, CDH1, ACAT2, GUCY2C, RCAN1, SLC26A3, FBP1, HSPD1, S100A10, SH3YL1, COLEC11, TPM4, CHGB, SLC35A3, SORL1, CLDN7, SPINK2, SCNN1A, KRT7, CEMIP, ACTA2, KRT19, DIRAS3,
ARHGDIB, RFTN1, C7, CD9, PDE8B, CD52, EPB41L4B, TIGAR, ITGA6, GNG4, SERPINA3, TCTA, BEX4, RAB25, PXDN, PDE4B, SELENOT, MYB, BSPRY, KLF6, TUBB6, FDX1, SPINT2, COBL, BHLHE41,
SUCLG2, PRKD3, CEACAM5, UBE2N, F2RL1, HHEX, MCL1, CLDN10, COL10A1, DDX21, ADD3, MME, PELI1, GPA33, CCNB1, MRPL19, RBBP4, IFNGR1, GREB1, FNBP1L, ALDH5A1, GALNT6, DUOX2, PHLDA1, ESR1,
GALNT12, CTSB, PMM2, GOLM1, AHCY, ZNF652, HSBP1, SCAMP1, CLIC5, RAB11FIP1, SERPINA1, ERP44, DLST, RAD23B, EIF3I, MBOAT2, PCSK1N, RNF128, KRT8, CDC42, PSMD5, TFF3, SCG5, SGCG, RGS13,
GAP43, BID, STAT3, PRKCA, SLC30A1, PMP2, PRNP, SRPX2, GINS2, EIF5, CLDND1, RNF14, ST14, AP1S1, KCNJ16, GMDS, S100P, VNN1, SET, UGP2, ENTPD4, CD44, SLC17A5, CANX, ANXA1,
SLC1A1, TFDP1, DHTKD1, PTK2, FABP7, BPHL, PRPF4, NNMT, CIAPIN1, GRAMD1C, CAPN7, GALNT3, CMPK1, TOX, TMEM243, XRCC4, EXOC5, LYZ, IRX5, DDB2, NUDT21, CBFB, KRT23, FAR2, GRHPR,
NKX2-2, ZMAT3, WT1, MPC1, GLIPR1, NEBL, SCGB2A1, CTSZ, PLP1, TUBB2A, A1CF, COTL1, CRYBG1, MMP12, BMP7, EHF, TLE4, PAH, NOX1, TSPAN1, NKX2-1, NLRP2, CLCA4, PLIN3, IKBKE,
CRHBP, CARHSP1, TBL1XR1, MRPL39, PNMA8A, IL20RA, S100B, PDIA6, LMNB1, FERMT1, DAZAP2, PEA15, MYBPC1, HMGCS2, PCTP, IL6ST, UGT8, LAPTM5, MRPL42, SLC31A2, HAL, RMI1, TMPRSS2, HOXC6, ARHGAP32,
CCKBR, GINS4, PLLP, PAPPA, MEG3, IGF2BP3, APH1A, PDP1, CLEC11A, RBBP8, BCAS1, TSPAN5, NCBP1, DMAC2L, TIMM9, ATP5F1C, FOLR1, ERLIN2, EIF2S3, TTPAL, LEFTY1, SLC35A5, ZBTB18, EEF1A2, RNF125

Decreased expression (249):
LTF RPS4Y1 TPSAB1 HMGCS1 S100A9 TGFBI PTGS2 SLPI PEG10 PMP22 SERPINB2 GJA1 CA12 CYP1B1 CLEC3B NXN JCHAIN CCN3 LEF1 KRT6A FBLN1 STK26 RNASE1 PLBD1 CLU
ADIRF MEIS2 SFN IFI44L CFB KRT14 S100A8 KRT16 G6PD TMEM45A FKBP11 BST2 CSTA AKR1C2 ACKR3 MYO1F GPM6B DCLK1 EMP3 XCL1 IFI6 BRD4 AMDHD2 NISCH COLEC12
MCOLN1 EIF1AY EFEMP1 AEBP1 LAMB2 HERPUD1 GSTA4 FGR LCN2 KDM5D S100A2 ROBO1 ARPP19 KRT6B NEO1 MX1 RASIP1 P4HTM TUBA4A MKNK1 TYMP NAPA NOTCH3 TAX1BP3 CST6
TSPAN7 CD8A LAMA5 RGL1 FGG CNPY3 AKR1C1 CTSH ABL1 EML3 MCTP1 RCAN2 SLC7A11 SPRR2B AQP3 FAM117A GAPDH CHST15 NKG7 SMTN SLC7A8 GPX3 SLIT2 PPP1R3C BMP2
CST7 AKR1B1 RASA1 SMYD3 GZMH SOX9 C5AR1 TGFBR3 TPD52L2 TSKU CCL5 CYFIP2 SLC29A1 CXCL5 SPRR1B SERPINI1 KRT17 NOTCH2 PLXND1 NAMPT RXRA IFITM2 SEMA3F SPRY1 SLC3A2
DUSP5 PIR KANK2 PYGL NADK NT5DC2 RBCK1 CLEC2B HGS RNPS1 SKIC2 AHNAK2 IL1RN TNFAIP2 FLOT1 ASNS APMAP FMOD TARS1 BCAT2 SLC4A2 PRDX2 STC2 CXCR4 HERC1
KYNU SEPTIN10 CLEC5A ITGA7 VWF IFI27 CERK SERPINF1 KRT1 MFAP2 IL2RB FN1 ITGAM ABCF1 PXN TBCD DROSHA CDK5RAP3 NDUFV1 SIX2 PPL UGCG SQSTM1 FCER1A CSRP2
DENND2D LYPD3 TBL1X NELL2 ALDH3A1 PRF1 NPC1 GRAMD4 KIF5B SELENBP1 TRIB3 FCGR2B VCAM1 RNF43 GCLC LTBP2 OPN3 CAMKK2 IL10RA TGFB1 SPAG7 TLN1 VEGFA SMAD7 DES
GARS1 MAFB RAB9A CCL4 SETBP1 UBE2L6 GGA1 EPHX1 IGF2R KEAP1 SLURP1 SLC1A3 NDUFS8 SLC2A6 LPCAT1 PGC EGFL6 MAD1L1 DHDDS PDZRN3 MTA1 ATP1B1 EYA1 NPTN PLK2
PLTP COCH ASPN BIN2 PKP1 AKT1 PENK HPSE CAV1 AKR1B10 RIT1 HP SNRNP70 ARHGEF10L COX7A1 RHOD MEST ZFP36L1 HMGN3 TSPAN4 ARNT2 IFI44 PKM MLPH
